Gene list: CPC006 A549 24H-emetine dihydrochloride hydrate (74)-0.63
Species: Homo sapiens
Database: Enrichr library LINCS L1000 Chem Pert
Set type: genes differentially expressed after treatment with a drug or compound
Resource: https://clue.io/

Up-regulated or higher (77):
- ABCF2 (ATP binding cassette subfamily F member 2)
- ACAA2 (acetyl-CoA acyltransferase 2)
- ADM (adrenomedullin)
- ADO (2-aminoethanethiol dioxygenase)
- AIF1 (allograft inflammatory factor 1)
- ALDH3A1 (aldehyde dehydrogenase 3 family member A1)
- AQP1 (aquaporin 1 (Colton blood group))
- ARHGAP25 (Rho GTPase activating protein 25)
- ARHGAP28 (Rho GTPase activating protein 28)
- ARHGEF10 (Rho guanine nucleotide exchange factor 10)
- ASIC2 (acid sensing ion channel subunit 2)
- AURKA (aurora kinase A)
- BCL2L10 (BCL2 like 10)
- CA4 (carbonic anhydrase 4)
- CA7 (carbonic anhydrase 7)
- CALM1 (calmodulin 1)
- CBR3 (carbonyl reductase 3)
- CCDC6 (coiled-coil domain containing 6)
- CCNP (cyclin P)
- CEACAM8 (CEA cell adhesion molecule 8)
- CHD7 (chromodomain helicase DNA binding protein 7)
- CHRNG (cholinergic receptor nicotinic gamma subunit)
- COL4A6 (collagen type IV alpha 6 chain)
- COL6A1 (collagen type VI alpha 1 chain)
- COPZ1 (coat protein complex I subunit zeta 1)
- COQ8A (coenzyme Q8A)
- CYLD (CYLD lysine 63 deubiquitinase)
- CYP3A7 (cytochrome P450 family 3 subfamily A member 7)
- CYP4A11 (cytochrome P450 family 4 subfamily A member 11)
- DCAF8 (DDB1 and CUL4 associated factor 8)
- DNALI1 (dynein axonemal light intermediate chain 1)
- DPP6 (dipeptidyl peptidase like 6)
- EDA (ectodysplasin A)
- EHMT1 (euchromatic histone lysine methyltransferase 1)
- EIF4E (eukaryotic translation initiation factor 4E)
- EOLA1 (endothelium and lymphocyte associated ASCH domain 1)
- ETV4 (ETS variant transcription factor 4)
- EXOSC4 (exosome component 4)
- FDFT1 (farnesyl-diphosphate farnesyltransferase 1)
- FGF5 (fibroblast growth factor 5)
- FGFR2 (fibroblast growth factor receptor 2)
- FKBP4 (FKBP prolyl isomerase 4)
- FTSJ1 (FtsJ RNA 2'-O-methyltransferase 1)
- GABRE (gamma-aminobutyric acid type A receptor subunit epsilon)
- H4C5 (H4 clustered histone 5)
- HDAC6 (histone deacetylase 6)
- HGF (hepatocyte growth factor)
- HIF1AN (hypoxia inducible factor 1 subunit alpha inhibitor)
- HOMER2 (homer scaffold protein 2)
- HOXA10 (homeobox A10)
- HTATSF1 (HIV-1 Tat specific factor 1)
- IGHM (immunoglobulin heavy constant mu)
- IKBKE (inhibitor of nuclear factor kappa B kinase subunit epsilon)
- MAPKAPK5 (MAPK activated protein kinase 5)
- MYBL2 (MYB proto-oncogene like 2)
- NPC1 (NPC intracellular cholesterol transporter 1)
- NR4A2 (nuclear receptor subfamily 4 group A member 2)
- NUBP2 (NUBP iron-sulfur cluster assembly factor 2, cytosolic)
- NUSAP1 (nucleolar and spindle associated protein 1)
- PHGDH (phosphoglycerate dehydrogenase)
- PPP2R5A (protein phosphatase 2 regulatory subunit B'alpha)
- PRCP (prolylcarboxypeptidase)
- PTMA (prothymosin alpha)
- PWP1 (PWP1 homolog, endonuclein)
- RAC2 (Rac family small GTPase 2)
- RAE1 (ribonucleic acid export 1)
- SESN1 (sestrin 1)
- SH3BP5 (SH3 domain binding protein 5)
- TAF6 (TATA-box binding protein associated factor 6)
- TCERG1 (transcription elongation regulator 1)
- TLCD3A (TLC domain containing 3A)
- TNFRSF4 (TNF receptor superfamily member 4)
- TOMM70 (translocase of outer mitochondrial membrane 70)
- ZNF10 (zinc finger protein 10)
- ZNF93 (zinc finger protein 93)
- ZNHIT1 (zinc finger HIT-type containing 1)
- ZRSR2 (zinc finger CCCH-type, RNA binding motif and serine/arginine rich 2)

Down-regulated or lower (98):
ITGA2 PIK3C3 ARPC4 MEF2C CHRNB1 ATAD2 DIMT1 BAHD1 PROS1 GLRX NEU2 SNCA ADD3 ARHGAP26 ADCY9 ATG3 CIB2 BCAT1 ABHD6 IL16 OLFML2B BMAL1 HESX1 EP300 HRH3
CAPN3 DDB2 RAB1B CREB3L1 CCDC7 HSPH1 CLPP ITGAE CD55 CD163 EDNRA IGHM CLASP2 PAF1 CD81 EML3 GTSE1 SUGCT ALDOA ADGRB1 LAMA3 SYNRG GOSR2 CLN3 MBNL2
ATP5PF ESR1 CYP2W1 PMAIP1 ZWINT CHST5 NKAPD1 APPBP2 ZSWIM1 ZWILCH GFAP ABHD2 ITGA2B FBXO24 C11orf58 NOS3 CLIC1 FLAD1 ZC3H7B BBIP1 WASHC3 ALDH9A1 AGK AKR1C2 DTL
CD53 TRIM2 ALDH18A1 AKAP7 ATG9A BLOC1S1 GPRASP3 RENBP KAZALD1 CD200 CBLL1 CLEC1B LBR RSU1 ZXDC CASKIN2 BUB1 GABRA4 BTF3P11 ELP4 CRY2 ZXDB ANKRD12
